Gene list: CPC008 A375 24H-ncgc00242340-01-10.0
Species: Homo sapiens
Database: Enrichr library LINCS L1000 Chem Pert
Set type: genes differentially expressed after treatment with a drug or compound
Resource: https://clue.io/

Up-regulated or higher (98):
- UBE2C (ubiquitin conjugating enzyme E2 C)
- MELK (maternal embryonic leucine zipper kinase)
- CLU (clusterin)
- ENSA (endosulfine alpha)
- PMM2 (phosphomannomutase 2)
- NR3C1 (nuclear receptor subfamily 3 group C member 1)
- PPFIBP2 (PPFIB scaffold protein 2)
- ING1 (inhibitor of growth family member 1)
- CRTAP (cartilage associated protein)
- APOE (apolipoprotein E)
- NREP (neuronal regeneration related protein)
- DOCK6 (dedicator of cytokinesis 6)
- ANKMY1 (ankyrin repeat and MYND domain containing 1)
- EP300 (EP300 lysine acetyltransferase)
- RECK (reversion inducing cysteine rich protein with kazal motifs)
- ULK2 (unc-51 like autophagy activating kinase 2)
- GFI1 (growth factor independent 1 transcriptional repressor)
- HSPA1L (heat shock protein family A (Hsp70) member 1 like)
- ASGR1 (asialoglycoprotein receptor 1)
- IVD (isovaleryl-CoA dehydrogenase)
- AURKA (aurora kinase A)
- IL13RA1 (interleukin 13 receptor subunit alpha 1)
- CCL17 (C-C motif chemokine ligand 17)
- PHKA1 (phosphorylase kinase regulatory subunit alpha 1)
- UTP25 (UTP25 small subunit processome component)
- NT5C (5', 3'-nucleotidase, cytosolic)
- GAPDH (glyceraldehyde-3-phosphate dehydrogenase)
- CEP104 (centrosomal protein 104)
- MTHFD2 (methylenetetrahydrofolate dehydrogenase (NADP+ dependent) 2, methenyltetrahydrofolate cyclohydrolase)
- ADCYAP1 (adenylate cyclase activating polypeptide 1)
- ABI2 (abl interactor 2)
- DIAPH2-AS1 (DIAPH2 antisense RNA 1)
- TRAM2 (translocation associated membrane protein 2)
- YIPF1 (Yip1 domain family member 1)
- CFH (complement factor H)
- TBC1D1 (TBC1 domain family member 1)
- KCND2 (potassium voltage-gated channel subfamily D member 2)
- MIA2 (MIA SH3 domain ER export factor 2)
- ZNF512B (zinc finger protein 512B)
- PTPN12 (protein tyrosine phosphatase non-receptor type 12)
- DECR2 (2,4-dienoyl-CoA reductase 2)
- DTL (denticleless E3 ubiquitin protein ligase adapter)
- CDHR1 (cadherin related family member 1)
- RGS9 (regulator of G protein signaling 9)
- NR0B2 (nuclear receptor subfamily 0 group B member 2)
- ARID4A (AT-rich interaction domain 4A)
- COLQ (collagen like tail subunit of asymmetric acetylcholinesterase)
- PPIA (peptidylprolyl isomerase A)
- B9D2 (B9 domain containing 2)
- TAF4 (TATA-box binding protein associated factor 4)
- APOC1 (apolipoprotein C1)
- MOCS2 (molybdenum cofactor synthesis 2)
- CCDC59 (coiled-coil domain containing 59)
- CEP68 (centrosomal protein 68)
- PRCP (prolylcarboxypeptidase)
- RBPJ (recombination signal binding protein for immunoglobulin kappa J region)
- INF2 (inverted formin 2)
- MAIP1 (matrix AAA peptidase interacting protein 1)
- ITGB1BP1 (integrin subunit beta 1 binding protein 1)
- GPC1 (glypican 1)
- TUBB6 (tubulin beta 6 class V)
- POLB (DNA polymerase beta)
- MLEC (malectin)
- EI24 (EI24 autophagy associated transmembrane protein)
- ABR (ABR activator of RhoGEF and GTPase)
- TDP2 (tyrosyl-DNA phosphodiesterase 2)
- TGFB2 (transforming growth factor beta 2)
- PKP3 (plakophilin 3)
- HSP90B1 (heat shock protein 90 beta family member 1)
- MAGI1 (membrane associated guanylate kinase, WW and PDZ domain containing 1)
- JPT2 (Jupiter microtubule associated homolog 2)
- PMAIP1 (phorbol-12-myristate-13-acetate-induced protein 1)
- CCL25 (C-C motif chemokine ligand 25)
- FOXC2 (forkhead box C2)
- MYCBP2 (MYC binding protein 2)
- WASHC3 (WASH complex subunit 3)
- FSD1 (fibronectin type III and SPRY domain containing 1)
- MAP2K2 (mitogen-activated protein kinase kinase 2)
- C11orf71 (chromosome 11 open reading frame 71)
- GRWD1 (glutamate rich WD repeat containing 1)
- CMAS (cytidine monophosphate N-acetylneuraminic acid synthetase)
- UBQLN2 (ubiquilin 2)
- PTK2B (protein tyrosine kinase 2 beta)
- H2BC8 (H2B clustered histone 8)
- DYNC1LI1 (dynein cytoplasmic 1 light intermediate chain 1)
- IGHM (immunoglobulin heavy constant mu)
- DDX19A (DEAD-box helicase 19A)
- TAFAZZIN (tafazzin, phospholipid-lysophospholipid transacylase)
- IRS4 (insulin receptor substrate 4)
- CBLL1 (Cbl proto-oncogene like 1)
- DICER1 (dicer 1, ribonuclease III)
- CAPN10 (calpain 10)
- BSPRY (B-box and SPRY domain containing)
- CCHCR1 (coiled-coil alpha-helical rod protein 1)
- NABP1 (nucleic acid binding protein 1)
- CLEC16A (C-type lectin domain containing 16A)
- GJB3 (gap junction protein beta 3)
- HLA-F-AS1 (HLA-F antisense RNA 1)

Down-regulated or lower (103):
- ACSBG1 (acyl-CoA synthetase bubblegum family member 1)
- ADD3 (adducin 3)
- ADGRE5 (adhesion G protein-coupled receptor E5)
- AICDA (activation induced cytidine deaminase)
- AKAP6 (A-kinase anchoring protein 6)
- AKT1 (AKT serine/threonine kinase 1)
- AMDHD2 (amidohydrolase domain containing 2)
- AMPD2 (adenosine monophosphate deaminase 2)
- AOX1 (aldehyde oxidase 1)
- AP3S2 (adaptor related protein complex 3 subunit sigma 2)
- ARHGAP25 (Rho GTPase activating protein 25)
- ARID1A (AT-rich interaction domain 1A)
- ASAP3 (ArfGAP with SH3 domain, ankyrin repeat and PH domain 3)
- ASIC2 (acid sensing ion channel subunit 2)
- ASPH (aspartate beta-hydroxylase)
- ASS1 (argininosuccinate synthase 1)
- ATP6V0A2 (ATPase H+ transporting V0 subunit a2)
- ATP6V0A4 (ATPase H+ transporting V0 subunit a4)
- BABAM2 (BRISC and BRCA1 A complex member 2)
- BCKDHB (branched chain keto acid dehydrogenase E1 subunit beta)
- BCLAF1 (BCL2 associated transcription factor 1)
- CA14 (carbonic anhydrase 14)
- CACNB1 (calcium voltage-gated channel auxiliary subunit beta 1)
- CALM1 (calmodulin 1)
- CALR (calreticulin)
- CAPNS1 (calpain small subunit 1)
- CAPRIN1 (cell cycle associated protein 1)
- CARMIL1 (capping protein regulator and myosin 1 linker 1)
- CCDC33 (coiled-coil domain containing 33)
- CCDC40 (coiled-coil domain 40 molecular ruler complex subunit)
- CCL18 (C-C motif chemokine ligand 18)
- CCL5 (C-C motif chemokine ligand 5)
- CD320 (CD320 molecule)
- CD69 (CD69 molecule)
- CDKN2D (cyclin dependent kinase inhibitor 2D)
- CEP57 (centrosomal protein 57)
- CLN3 (CLN3 lysosomal/endosomal transmembrane protein, battenin)
- CLTCL1 (clathrin heavy chain like 1)
- CNOT6 (CCR4-NOT transcription complex subunit 6)
- CNTNAP1 (contactin associated protein 1)
- COMT (catechol-O-methyltransferase)
- CPSF7 (cleavage and polyadenylation specific factor 7)
- CRIPT (CXXC repeat containing interactor of PDZ3 domain)
- CROCCP3 (CROCC pseudogene 3)
- CRYBB1 (crystallin beta B1)
- CTNNA1 (catenin alpha 1)
- CUL3 (cullin 3)
- DAG1 (dystroglycan 1)
- DHX9 (DExH-box helicase 9)
- DLD (dihydrolipoamide dehydrogenase)
- DNAJC22 (DnaJ heat shock protein family (Hsp40) member C22)
- DSN1 (DSN1 component of MIS12 kinetochore complex)
- DYRK1B (dual specificity tyrosine phosphorylation regulated kinase 1B)
- EAF2 (ELL associated factor 2)
- EBP (EBP cholestenol delta-isomerase)
- ECEL1 (endothelin converting enzyme like 1)
- EDEM1 (ER degradation enhancing alpha-mannosidase like protein 1)
- EGFR (epidermal growth factor receptor)
- EHMT1 (euchromatic histone lysine methyltransferase 1)
- EIF2B3 (eukaryotic translation initiation factor 2B subunit gamma)
- ELAVL4 (ELAV like RNA binding protein 4)
- ERLIN1 (ER lipid raft associated 1)
- ERP44 (endoplasmic reticulum protein 44)
- ETF1 (eukaryotic translation termination factor 1)
- FOXO3 (forkhead box O3)
- FYN (FYN proto-oncogene, Src family tyrosine kinase)
- GCAT (glycine C-acetyltransferase)
- GOLPH3L (golgi phosphoprotein 3 like)
- GRIN1 (glutamate ionotropic receptor NMDA type subunit 1)
- HCN2 (hyperpolarization activated cyclic nucleotide gated potassium and sodium channel 2)
- HMGCS1 (3-hydroxy-3-methylglutaryl-CoA synthase 1)
- HNRNPL (heterogeneous nuclear ribonucleoprotein L)
- HSPG2 (heparan sulfate proteoglycan 2)
- IL1R1 (interleukin 1 receptor type 1)
- KCNN2 (potassium calcium-activated channel subfamily N member 2)
- MLLT11 (MLLT11 transcription factor 7 cofactor)
- MTNAP1 (mitochondrial nucleoid associated protein 1)
- NALF2 (NALCN channel auxiliary factor 2)
- NDUFS3 (NADH:ubiquinone oxidoreductase core subunit S3)
- NPRL2 (NPR2 like, GATOR1 complex subunit)
- NPRL3 (NPR3 like, GATOR1 complex subunit)
- NRXN2 (neurexin 2)
- NUMA1 (nuclear mitotic apparatus protein 1)
- PEBP1 (phosphatidylethanolamine binding protein 1)
- PIGB (phosphatidylinositol glycan anchor biosynthesis class B)
- PLEKHH3 (pleckstrin homology, MyTH4 and FERM domain containing H3)
- PLEKHM1 (pleckstrin homology and RUN domain containing M1)
- POU4F2 (POU class 4 homeobox 2)
- POU4F3 (POU class 4 homeobox 3)
- PPP1R7 (protein phosphatase 1 regulatory subunit 7)
- PRDM2 (PR/SET domain 2)
- PTPN1 (protein tyrosine phosphatase non-receptor type 1)
- RAB31 (RAB31, member RAS oncogene family)
- RADX (RPA1 related single stranded DNA binding protein, X-linked)
- RC3H2 (ring finger and CCCH-type domains 2)
- RETREG2 (reticulophagy regulator family member 2)
- RPL18 (ribosomal protein L18)
- RPL23AP7 (ribosomal protein L23a pseudogene 7)
- SOX11 (SRY-box transcription factor 11)
- TNFRSF21 (TNF receptor superfamily member 21)
- TP53BP1 (tumor protein p53 binding protein 1)
- TSPAN3 (tetraspanin 3)
- ZNF451 (zinc finger protein 451)
